Gene set: OXSR1 knockdown 96h HEPG2
Species: Homo sapiens
Database: Enrichr library L1000 Kinase and GPCR Perturbations
Set type: genes differentially expressed after knockdown, knockout, mutation or overexpression of the named gene
Resource: https://clue.io/

Up-regulated or higher (300):
PNLIPRP1, GPR157, DLGAP2, ADCYAP1R1, MYO7B, ZNF362, FBXW10B, CIAO1, BRD7P3, SCN10A, EEF1A1, EML3, GON4L, ANKZF1, SMO, ZC3H7B, CDH20, ATF7IP, LENEP, RBM12B, FRMPD1, DBT, CCNJL, GPR32, FAABTP,
KRT19P2, ZNF263, NT5M, ZNF334, ST8SIA2, AGAP2, SMAD9, TNFSF12, HTR5A, VPS50, HUWE1, SRSF11, RPL41, IGHG1, CHST8, RXRB, NCR1, GLI3, ZNF8, BPY2, MTCL2, MAGEC3, DLX4, POGZ, KERA,
LCT, MAPK11, ZNF250, GNL3LP1, AFF1, CEP112, RACK1, CCT8L2, ZNF549, PARVA, OPRK1, RARB, MLL4, MPL, ADAMTS7, SAP30L, FAXDC2, RHO, CHRNB4, FOXL1, EXOC7, KLHL20, FZD8, PCDHGA11, ATRX,
CELA2B, FOXD2, SMIM14, MTNAP1, TCP10L, MRNIP, ERGIC3, PPEF1, NPHP1, SCN11A, SNTB2, GP6, WNT8B, VPS39, HOXD9, GNRH1, HCRTR1, ERC2-IT1, OR2H2, DOC2B, OR12D2, FNDC4, RGR, IQCC, TECTA,
MPIG6B, H2AC15, TUB, NEU2, NDE1, TRMT44, CEP350, CREB1, ATG3, CADM4, FABP2, RUNX2, FBXW4P1, SDHB, TBX6, CCL25, CASS4, TNN, AKAP13, FBXO24, FOXD3, STK38, ATAD5, DRICH1, EXO5,
SEC24D, TLX2, SHFL, NPHS1, TULP1, ZNF174, TCP10L3, DCLK2, CNGB1, ATP2B3, AGR2, PLLP, HOXA3, GRIK1, NECTIN1, PPIA, CDK13, REPS1, CHAT, HTR1D, OR3A2, TBX10, F2RL3, BTN2A3P, ELP6,
LOC57399, SLC25A23, NEK1, LAMA3, IFNA6, EMSY, RPL10, OR7C1, PDZD7, CBFA2T2, EVC, BPTF, GLP1R, ENGASE, CC2D1A, PNLIPRP2, RPS14, COA1, ATF6, CABP5, SARDH, PAX3, LOC100131532, LHCGR, BMP8A,
H6PD, SMAD5-AS1, PHF24, MAU2, NDUFAF5, MEGF8, PPARD, NR4A1, INKA2, JAK3, TNKS, RAB3GAP1, ST20, PRLR, POU6F1, IGLV6-57, USP53, PCDHB1, AAMDC, PPARA, TSSK2, PRDM16, ZNF343, FLJ13224, LPAL2,
MAPKAPK5-AS1, ADRA1B, HFE, MBL1P, GPR50, ISG20L2, C10orf95, H2BC11, H2BC15, SIRT4, RPS27, LOC100294145, ERC1, METTL2B, PIN4, APBA3, OR2J2, ZPR1P1, GPR137, LINC02249, FAM149B1, GOLGA2P5, DOCK5, MAP2K5, ADRA1A,
PRKAG2, LOC730227, OBP2A, TAF1, KCNH1, TIAM1, CFL1, URB1, ZNF76, TAF7L, RPS28, OXCT1, EFNB3, LOC100508797, GAPDH, NDUFA5, AZGP1P1, TRBV10-2, RBPJL, XCR1, H4C7, RDH8, PSG1, PRMT2, BBS9,
LOC100129648, AKAP6, MSL3, HTR7P1, TAPT1, RGS2, CCDC30, EED, MC3R, CHRND, MTNR1A, USP34, PRKCH, ARHGAP33, SGCB, PKD2L2, DNAJC28, PIN1P1, GRIN1, NRG2, FLJ20712, RPL23A, LMO1, PVT1, EIF4E2,
MED16, CRHR2, SLC18A3, ZNF133, RPA4, CDK3, P2RX2, ZNF223, OSBPL7, PCDHB17P, CYP2R1, OPRD1, CDKL3, ZBTB7C, PRAMEF10, KRT38, PIWIL2, TNR, NPFF, UBC, ZNF224, DCC, HEXA-AS1, TBC1D29P, PHLDB1

Down-regulated or lower (300):
BICDL1, PKP3, GALR3, IKZF2, WDR55, VAT1, HLA-DRB4, OCLM, PCDHGC3, INE1, ACTL7B, RANBP1, GRIK3, TRIM48, RAG2, PARD6B, SNRNP200, NOVA2, PDE4D, PIP5K1A, ACTR2, PRKCE, LIN7A, B9D1, ZNF710,
TAS2R7, GCNT4, IFT122, PRMT7, LRRC37BP1, GPR107, PURG, GAN, OR2H1, TAS2R3, MAPK4, NALF2, GFI1, PRPS1L1, ESS2, H4C6, GLE1, ST7L, QTRT2, OXCT2, CTDSPL, TRMO, ADAM29, DHX58, CBL,
PRR34, LLPH, NAA80, HS3ST3B1, PRKACG, ASMTL-AS1, RBM26, SART3, HNRNPU, HLA-DOA, CMKLR1, GGA1, DCAF1, SUV39H2, SCN4A, OVOL1, LSM12, STRN, VPS33A, TRPM6, GAS8-AS1, ODF1, NUCLEOLIN, REXO4, GRM1,
HNRNPA3P1, RECQL5, PPIL6, ARK2N, CHRNG, LOC100128640, LOC220077, CCDC87, ARFGEF2, UMPS, SETD2, PEX5, RPL9, NOL12, EXOG, GOLGA8G, APOL5, FAM204A, ERICH1, MCMBP, CDC40, XRCC6, NOL10, AARSD1, ACRV1,
HRH4, PGGT1B, PLA2G2E, PRELID3A, TUBGCP2, LIMD1, FRMD1, MYT1L, PTPRJ, POP4, DMC1, CLDN17, IDI2-AS1, RPS12, CRYBA4, CRKL, TSN, SOCS7, NRL, EXOSC2, HRC, OR6A2, XYLB, SQSTM1, FTL,
AGFG1, LIG3, GK2, IL17A, PCNP, MLLT10, ADAM30, PDE4A, AFF2, ULK4, SPTB, IPPK, NHEJ1, EPB41, PEX26, KCNC4, VWA7, PES1, RPS29, MAPRE3, PCBD1, CYLC2, HIF1A, INPP4A, OMP,
OPRL1, TAS2R13, PSMD2, MSI1, EML2, LPCAT3, TTC22, ATP6V0A1, NPY4R, SLC25A22, GUCA1B, ZBTB24, EXOSC7, SLC35F6, GLRX3, GFM1, KRT37, OR7A17, CCDC134, SRCAP, ATF7, HNRNPK, FAM120A, SLC24A2, RHBDD3,
MRPS16, OR7A10, ATP8B3, AKAP4, ACOT11, TNK2, HSPA9, HNF1A, SSTR1, HTR3B, GABRA6, PPP1R3A, NEURL1, AHI1, PIGO, LOXL3, PIK3C3, FAM76A, FBXL8, TRIM14, GTPBP3, MCAT, ERN1, KCNK1, DNAJB12,
QPCTL, STIM1, RPN1, BTF3, TTC27, CASQ1, IPO5, TRAPPC9, GPR39, MAL, PUF60, DYRK1B, CLASP2, DHX34, SLC8A1, CPLX2, SMIM2, GJD2, KCNA3, PPP4R2, RPS6, SMG6, SUMO1, SLC25A30, VPS53,
ADAM20, RRP8, OR2B2, SCARB1, SCLY, LRRC3, LINC01963, TOM1, IL12RB1, EFNA2, LCOR, ELL, OR10H2, ACLY, NUFIP1, DUSP13B, MRPS28, SPMAP2, DPF3, ARIH2, SYN3, HOXC5, HOXA4, PTGES3, MVP,
ASCC1, TMC7, RCC1, BMP10, CDK7, EN2, RPS13, GRM6, CFAP46, PDHA2, RBM34, FAM90A1, GJC2, PHF7, CDC14A, OR2S2, POTEKP, MYBPC3, SRF, NXPH4, CEP43, EEF1AKMT2, CRH, RPL24, MPP3,
HOXC6, ASB4, MYF5, BECN1, CRYGB, ZBTB14, H2AC4, LMTK2, GAGE1, KIAA1654, TNFRSF8, GDF15, NLE1, RPSA, ELK4, OXSR1, SLC6A5, EPHA5, NCBP1, FBXO22, CNBP, FAM66D, ANKRD34C, SUGP1, GPR135
